Organism: Homo sapiens
Source: Enrichr library RummaGEO DrugPerturbations 2025
Set type: genes differentially expressed after treatment with a drug or compound
Resource: https://rummageo.com/

Up-regulated or higher (959):
AARS1, ABCA7, ABCD1, ABCG4, ABHD15, ABHD2, ABHD4, ABLIM1, ACADVL, ACD, ACER3, ACOT11, ACSS1, ACSS2, ADA, ADAM11, ADAMTS10, ADCK2, ADCY8, ADD1, AGXT, AICDA, AIFM2, AJUBA, AK1,
AKT1, ALCAM, AMDHD2, AMT, ANGPTL1, ANGPTL2, ANKUB1, ANLN, ANXA11, ANXA2R, ANXA5, APAF1, APOA5, ARHGAP10, ARHGAP19, ARHGAP33, ARHGAP9, ARHGEF12, ARHGEF28, ARID3A, ARID5B, ARL6IP1, ARMC7, ARPP21, ARRDC3,
ARSA, ASAP3, ASB11, ASB16, ASF1B, ASPM, ATAD2, ATF6B, ATG16L2, ATG4B, ATP10A, ATP13A4, ATP2B4, ATP8B3, ATRNL1, ATXN1, AUNIP, AURKA, AURKB, AXIN1, AZIN2, B4GALNT1, BARD1, BCL7C, BDKRB1,
BEND5, BICDL1, BIRC5, BLM, BLOC1S1, BLOC1S4, BMPR2, BRCA2, BRD2, BRIP1, BRME1, BUB1, BUB1B, C1orf159, C1orf198, C1orf21, C1QL1, C20orf204, C21orf58, C2CD3, C3orf18, C3orf85, C5, C6orf47, C8G,
CABLES2, CACNB3, CALCOCO1, CALM3, CAMK4, CAPN2, CAPRIN2, CAPZB, CARD8, CARNS1, CASKIN2, CASP2, CASTOR2, CBFA2T2, CBX2, CBX7, CC2D1B, CCDC142, CCDC15, CCDC150, CCDC69, CCDC71L, CCDC85C, CCDC9B, CCM2,
CCNA2, CCNB1, CCNB2, CCNE2, CCNF, CCNG2, CD109, CD68, CD84, CDAN1, CDC20, CDC25A, CDC25B, CDC45, CDC6, CDCA2, CDCA3, CDCA4, CDCA5, CDCA8, CDH24, CDK1, CDK19, CDK2AP2, CDK5RAP2,
CDK9, CDKN2B, CDKN2C, CDKN3, CDT1, CELF5, CELSR2, CENPA, CENPE, CENPF, CENPI, CENPN, CENPO, CENPP, CENPT, CEP152, CEP164, CEP192, CEP295, CES2, CFAP263, CHAF1B, CHEK2, CHFR, CHTF18,
CIC, CIMIP2A, CITED2, CKAP2L, CKB, CLASP1, CLCC1, CLIP1, CLIP2, CMPK2, CNPPD1, CNTROB, COL8A2, COL9A2, COQ8B, CORO1C, CORO6, CPT1A, CRACR2B, CRAT, CREB3L3, CREBBP, CRTAP, CRTC3, CRYL1,
CSNK1E, CTC1, CTNNA1, CTSA, CUL7, CXorf65, CYBC1, CYREN, CYTH2, DALRD3, DAND5, DARS2, DAZAP1, DBF4B, DBNL, DCHS1, DCLRE1C, DDB2, DDHD2, DDIT3, DDX17, DDX18, DENND10, DEPDC1, DEPDC1B,
DEPDC5, DGAT1, DGKQ, DHCR24, DHDDS, DHFR, DHX58, DHX8, DIAPH1, DIAPH3, DISP3, DLG5, DLGAP5, DLL4, DNAJC14, DNASE1, DNMBP, DNMT3B, DOCK10, DOP1B, DPYSL2, DRAP1, DRAXIN, DRP2, DST,
DTL, DUOX1, DUOX2, DUSP28, DUXB, DYRK1A, DZIP1, E2F1, E2F2, E2F3, E2F7, E2F8, ECT2, EEF2, EEIG2, EFCAB12, EFHD2, EGLN1, EHD1, EID2B, ELMOD3, EMC1, EME1, EML6, EPPIN,
EPS8L1, ERAS, ERBB2, ERBB3, ERC2, ERI2, ERV3-1, ESCO2, ESPL1, EXO1, F2R, FADS2, FAM111A, FAM117A, FAM161B, FAM193A, FANCA, FANCD2, FANCG, FANCI, FBF1, FBN1, FBXO43, FBXO44, FBXO48,
FCGBP, FCSK, FECH, FGD6, FIGNL2, FLNA, FLT4, FMNL3, FOXJ2, FOXM1, FRMD5, FTCD, FTH1, FTL, FURIN, FUT6, FUZ, FZD1, FZR1, GAB2, GABARAP, GABPB2, GABRA6, GADD45B, GAREM2,
GBA1, GCNT2, GCNT4, GDI1, GEN1, GFRA3, GGA2, GIGYF1, GIPR, GLE1, GLIPR2, GLMP, GMIP, GNAQ, GPR137C, GPR161, GPR174, GPR45, GPS2, GPSM2, GRAMD1C, GRIN2C, GRINA, GRTP1, GSDMD,
GSTA4, GTF2IRD2B, GTF3C5, GTSE1, GUCY1B1, GYS1, H2AZ2, HACD1, HAPLN3, HAUS8, HDAC1, HDAC6, HDGF, HEBP2, HECTD3, HECTD4, HEMGN, HEXA, HEXIM1, HGSNAT, HIC2, HIP1, HJURP, HLA-E, HMBS,
HMGB2, HMGB3, HMGN2, HMMR, HP1BP3, HYI, HYOU1, ICAM4, ID1, IDUA, IER5, IFI27L1, IFI27L2, IGF2R, IGSF3, IL10RB, IL11RA, IL17D, IL17RA, IL32, IL6ST, ILDR2, IMPDH1, INCENP, INKA2,
INO80E, INSIG1, INSR, INTS1, INTS6, IQCN, IQGAP3, IRS2, IRX2, JMJD7-PLA2G4B, JUND, KANK2, KAT2B, KAT5, KCNA3, KCNAB2, KCNC4, KCNMB4, KCTD1, KCTD19, KCTD7, KDM5D, KEAP1, KHNYN, KIF11,
KIF14, KIF15, KIF18A, KIF18B, KIF1B, KIF20A, KIF22, KIF23, KIF24, KIF2C, KIF3C, KIF4A, KIFC1, KIFC2, KIRREL1, KLF10, KLHL22, KLHL27, KLHL36, KNL1, KNSTRN, KRABD2, LAMP1, LARP1B, LDLR,
LETMD1, LIMD2, LIN54, LMBR1L, LMF2, LMO7, LPAR2, LRIG1, LRP10, LRRC3C, LRRC4C, LRRN1, LTBP1, MAFK, MAN2B1, MAP3K11, MAP3K3, MAP4K2, MAPK11, MAPK7, MARCKSL1, MASTL, MAVS, MAZ, MBD6,
MCF2L2, MCM10, MEFV, MELK, MELTF, METAP1, MEX3B, MFAP4, MFGE8, MFSD11, MICAL1, MICB, MISP3, MIXL1, MKI67, MLH1, MNMIP1, MOV10, MPIG6B, MRC2, MTA3, MTCL1, MTCL2, MTHFR, MUC20,
MUSK, MVB12B, MXD3, MXRA7, MYBL2, MYCBPAP, MYEF2, MYH15, MYO15B, MYO18B, MYO1B, MYO1E, MYO1G, MYO5A, MYO9B, MZB1, NAGA, NAGK, NANOS1, NATD1, NCAPD2, NCAPD3, NCAPG, NCAPG2, NCAPH,
NCOA3, NDC80, NDRG3, NDUFB1, NEDD4L, NEIL3, NEK2, NEMP1, NEURL1B, NEURL3, NEURL4, NEXMIF, NFATC2IP, NFIL3, NFKB2, NFKBIA, NFKBIE, NFKBIZ, NFYA, NIT1, NLRC5, NLRP1, NLRP2, NOSTRIN, NPAS2,
NPLOC4, NPPC, NRM, NSD2, NSG1, NT5E, NUCB1, NUDT22, NUMA1, NUP62, NUSAP1, NWD2, NXF1, OGG1, OOSP3, OOSP4B, OR52H1, OR7G2, OS9, OSBPL5, OXTR, P2RX4, P3H1, P4HB, PABIR3,
PABPC1L, PADI4, PALM, PARVG, PAXIP1, PBK, PBX4, PCBP4, PCDH10, PCDHB16, PCED1A, PCSK4, PCSK5, PCYT2, PDE6B, PDIA4, PDK2, PDXK, PELI3, PFKFB3, PGM3, PGP, PHF19, PHF2, PHLDB2,
PHYKPL, PIGZ, PIMREG, PITPNC1, PKD1L2, PKMYT1, PKN3, PKP4, PLAUR, PLCXD2, PLEKHA2, PLEKHD1, PLEKHJ1, PLEKHM1, PLK1, PLP2, PLPP5, PLXDC1, PLXNB1, PMFBP1, POC1A, POGLUT3, POLA2, POLD4, POLK,
POU6F1, PPCDC, PPDPF, PPFIA3, PPIL2, PPM1M, PPM1N, PPOX, PPP1R12C, PPP1R18, PPP1R3E, PPP1R9B, PPP2R5D, PRC1, PRKCD, PRKCQ, PROCA1, PROSER3, PRR11, PRRG4, PRUNE2, PRXL2A, PSMC3IP, PSRC1, PTCHD3,
PTGIS, PTMS, PTPRC, PXK, QRICH2, RAB15, RAB40C, RACGAP1, RAD18, RAD51, RAD51C, RAD54L, RAD9A, RALGPS1, RASA3, RASGRP1, RASIP1, RASSF2, RBL1, RBM15, RCCD1, RCSD1, RDH5, RECQL4, REEP2,
RELB, RELT, RENBP, RETREG2, REXO5, RFWD3, RGMA, RGPD1, RGS2, RGS9BP, RHNO1, RIC8A, RILPL1, RIPOR1, RNASEH2A, RNASEH2C, RNF103, RNF157, RNF166, RNF167, RNF31, RNF43, RNFT2, ROBO3, RORB,
RRAD, RRAS, RRM2, RTCA, RTKN2, RTTN, RUBCN, RYR2, S100PBP, S1PR3, SACK1D, SAMD1, SANBR, SAP30L, SAPCD2, SBF2, SBK1, SCARF2, SCD, SCD5, SCNN1D, SCX, SEC24D, SEC31B, SELENON,
SETSIP, SFMBT1, SFXN5, SGK1, SGO2, SH3GL1, SH3GLB2, SH3PXD2A, SHARPIN, SHCBP1, SHISA2, SIDT2, SIGLEC6, SIK2, SIX5, SKA1, SKA3, SLA2, SLC12A4, SLC14A1, SLC16A4, SLC16A5, SLC23A1, SLC25A15, SLC25A29,
SLC25A35, SLC25A43, SLC25A45, SLC26A11, SLC26A6, SLC27A1, SLC35E3, SLC37A1, SLC39A5, SLC9A1, SLC9A8, SLFN13, SMARCA2, SMARCC2, SMCR8, SMIM14, SMPD1, SMTN, SNTA1, SNTB2, SNX33, SOAT2, SOCS6, SOX12, SOX4,
SPACA9, SPAG5, SPC24, SPC25, SPDL1, SPDYE10, SPEG, SPHK1, SPHK2, SPIRE1, SPPL2B, SPSB2, SPTBN2, SQSTM1, SREBF1, SRSF3, SSC5D, SSR2, ST3GAL2, STAM, STARD6, STARD9, STAT2, STIL, STIM1,
STK10, STK11, STK24, STK25, STK39, STMN1, STON1, STRIP2, STXBP5L, SUGP2, SUN2, SUV39H1, SYCE2, SYNE1, SYNE3, SZT2, TACC1, TACC3, TAFAZZIN, TANC2, TANGO2, TAOK2, TBC1D10B, TBC1D9B, TCEA3,
TCF19, TCIRG1, TCN2, TCP11L1, TEDC2, TESK1, TET3, TEX2, TFAP2C, TFE3, TGFB1, THBS3, TICRR, TIGD5, TIPE1, TJP2, TKT, TLE4, TLN1, TM7SF2, TMEM106A, TMEM115, TMEM120A, TMEM143, TMEM164,
TMEM44, TMEM50B, TMEM8B, TMEM9, TNFSF9, TNNT3, TNS2, TOB1, TOGARAM2, TOP2A, TOP6BL, TP53I13, TP53INP1, TPM2, TPRN, TPX2, TRABD, TRAF3, TRAIP, TRIM17, TRIM7, TRIM73, TRIOBP, TRIR, TRNAU1AP,
TROAP, TRPC4AP, TSHR, TSPAN2, TSSK4, TTF2, TTL, TTLL7, TUBA1A, TUBB, TUBB4B, TYK2, UBE2C, UBL4A, UBN1, UBTF, UBXN11, UCP2, UHRF1, UNC13D, USP13, USP22, USP35, VANGL2, VDAC2,
VIM, VPS51, VRK3, WBP1, WBP2, WDR62, WDR81, WDR91, WNK4, WNT3, WNT8B, WSB2, XAB2, XRCC1, XRCC2, XRRA1, YBX2, YJEFN3, YPEL1, YPEL3, ZBTB7C, ZBTB8B, ZC3H10, ZCCHC14, ZCCHC3,
ZDHHC18, ZDHHC24, ZFHX2, ZFP30, ZFPM2, ZFTA, ZGRF1, ZMAT1, ZNF157, ZNF233, ZNF318, ZNF394, ZNF395, ZNF414, ZNF445, ZNF483, ZNF486, ZNF665, ZNF672, ZNF684, ZNF688, ZNF689, ZNF70, ZNF704, ZNF714,
ZNF726, ZNF738, ZNF747, ZNF76, ZNF90, ZSWIM8, ZWINT, ZYG11B, ZYX

Down-regulated or lower (1716):
AAAS, ABCE1, ABCF2, ABHD18, ACACA, ACAP2, ACOD1, ACOT13, ACSL5, ACTN1, ADAM19, ADAR, ADARB1, ADAT2, ADD3, ADGRA3, ADGRG1, ADH5, ADISSP, ADM2, ADNP, ADPGK, AFAP1L2, AFF2, AFF3,
AGA, AGL, AGO1, AGPAT5, AGPS, AHCY, AHI1, AHSA1, AIMP1, AIMP2, AK2, AK8, AKAP1, ALDH18A1, ALDH1A2, ALDH9A1, ALG10B, ALG13, ALG8, ALKBH2, ALKBH8, ALS2, AMPD2, ANAPC1, ANKRD17,
ANKRD33B, ANKRD37, ANKRD44, ANKZF1, ANP32A, ANXA3, AP5M1, APBA2, API5, APOBEC3C, APOBR, APOL2, APOL3, APOL6, APRT, ARAP2, ARC, ARF3, ARGLU1, ARHGAP12, ARHGAP5, ARHGDIB, ARHGEF3, ARHGEF6, ARIH2,
ARK2N, ARL14EP, ARL2BP, ARL5B, ARMC6, ARPC2, ARPC3, ARRB1, ARSG, ARTN, ASCC3, ASS1, ATAD1, ATF6, ATG2B, ATG3, ATIC, ATP13A3, ATP1A4, ATP2B1, ATP5F1B, ATP5F1C, ATP5F1E, ATP5MC3, ATP5MF,
ATP5PF, ATP5PO, ATP6V0A2, ATP6V0A4, ATP6V1A, ATP6V1B2, ATXN10, ATXN2, ATXN7L3B, AVEN, AVIL, AXIN2, B2M, B3GNT2, B4GALNT4, BAIAP2, BATF, BAZ2B, BCAS2, BCAT1, BCCIP, BCHE, BCL11A, BCL11B, BCL2,
BCL2L11, BCL2L13, BCLAF1, BCS1L, BDH1, BEX4, BFAR, BFSP2, BHLHE40, BICC1, BICRAL, BIRC6, BLTP2, BMS1, BNIP2, BOD1, BOP1, BPNT1, BPTF, BRD9, BRIX1, BRK1, BRMS1L, BST2, BTF3L4,
BTN1A1, BTN3A2, BTN3A3, BUD31, BYSL, BZW2, C15orf61, C1QBP, C1QTNF9, C5orf15, C9orf43, CAAP1, CAB39, CALHM2, CALU, CAMKK2, CARS1, CASC3, CASD1, CASP1, CASP3, CBFB, CBX3, CCDC138, CCDC14,
CCDC66, CCDC78, CCDC86, CCM2, CCNL1, CCNT1, CCR8, CCR9, CCT2, CCT3, CCT4, CCT5, CCT6A, CCT7, CCT8, CD164, CD1B, CD1C, CD1E, CD226, CD244, CD28, CD2AP, CD300A, CD320,
CD3D, CD40LG, CD44, CD47, CD48, CD55, CD63, CD69, CD79A, CD82, CD99, CDC123, CDC50A, CDK5RAP1, CDK5RAP3, CDK6, CDRT4, CDV3, CEBPG, CEBPZ, CELF2, CEP170, CEP85L, CEPT1, CERS6,
CFAP44, CFH, CFTR, CHCHD2, CHCHD3, CHCHD4, CHD4, CHI3L2, CHML, CHORDC1, CHRNA9, CHST15, CHST2, CHSY1, CHUK, CISD1, CKLF-CMTM1, CLDN12, CLEC1B, CLNS1A, CLPP, CLPTM1L, CLSTN3, CLUH, CMSS1,
CMTM6, CMYA5, CNBP, CNDP2, CNOT1, CNOT2, CNOT6, CNOT7, COA1, COA4, COA7, COASY, COG2, COG5, COG8, COL5A2, COMMD2, COPB1, COPS9, COQ4, COQ8A, COX11, COX14, COX6A1, COX6C,
COX7A2, COX7B, COX7C, CPNE1, CPNE7, CPNE8, CPPED1, CPVL, CR1, CR2, CRBN, CREB1, CREBRF, CREG1, CRY1, CRYGN, CRYZ, CS, CSDE1, CSNK1A1, CSNK2A2, CSTF3, CTPS1, CTR9, CTSC,
CTSG, CTSH, CUL4A, CUTA, CXCR6, CXorf49B, CYCS, CYP27B1, CYRIB, CYTH1, DARS1, DCAF13, DCAF17, DCAF4, DCAF7, DCTD, DCUN1D5, DDB1, DDHD1, DDX10, DDX18, DDX24, DDX27, DDX3X, DDX49,
DDX5, DDX50, DDX54, DDX55, DDX56, DDX6, DEDD2, DENND2D, DERL1, DESI2, DGLUCY, DHX15, DHX33, DHX36, DHX37, DHX9, DIABLO, DICER1, DIPK1A, DKC1, DMAC1, DNAH17, DNAJA1, DNAJA2, DNAJA3,
DNAJB6, DNAJC11, DNAJC13, DNAJC19, DNAJC5, DOCK5, DOCK9, DPEP2, DPF3, DPH2, DPH5, DPYD, DTX1, DUSP6, DYNLL1, DZIP3, E2F6, EAF1, EARS2, EBAG9, EBNA1BP2, EDEM1, EEF1A1, EEF1E1, EEF1G,
EEIG1, EFTUD2, EGR1, EHBP1, EID1, EIF1AX, EIF1AY, EIF2A, EIF2AK1, EIF2B1, EIF2B3, EIF2B5, EIF2S1, EIF2S2, EIF3B, EIF3C, EIF3E, EIF3I, EIF3M, EIF4A1, EIF4B, EIF4E, EIF4EBP1, EIF4G1, EIF4G3,
EIF5, EIF5AL1, EIF5B, ELAVL1, ELMO1, ELP2, ELP3, EMC4, EMC8, EMG1, ENO1, ENPEP, ENPP4, ENTR1, EPAS1, EPB41L5, EPC2, EPRS1, ERAP2, ERBIN, ERCC8, ERGIC1, ERGIC2, ERH, ERO1A,
ERP44, ESD, ESF1, ESYT2, ETF1, ETNK1, ETS2, ETV3, ETV5, ETV6, EVL, EXOC2, EXOSC2, EXOSC5, EXOSC7, FAF2, FAM107B, FAM120A, FAM120AOS, FAM120C, FAM169A, FAM174C, FAM186B, FANCF, FAR1,
FARSB, FASTKD2, FAXDC2, FBL, FBXL20, FBXO22, FBXO32, FBXW7, FCMR, FGD5, FGFR1, FGR, FHIT, FIP1L1, FKBP1A, FKBP4, FLT1, FMR1, FN1, FNDC3A, FNIP1, FOXJ3, FOXK1, FOXN2, FRA10AC1,
FRG1, FRMD4A, FSD1, FUNDC2, FXYD2, FYCO1, FYN, G3BP1, GAB3, GADD45GIP1, GALNT2, GALNT6, GAPVD1, GAR1, GARS1, GART, GATA3, GBP1, GBP4, GBP5, GCFC2, GCG, GCH1, GCN1, GDI2,
GEMIN5, GFM1, GHITM, GIMAP1, GIMAP1-GIMAP5, GIMAP2, GIMAP4, GIMAP5, GIMAP6, GIMAP7, GIMAP8, GLDN, GLS2, GMCL1, GMDS, GNA15, GNB1, GNG2, GNL2, GNL3, GNL3L, GOLPH3, GORASP2, GOT2, GPA33,
GPATCH4, GPN1, GPR149, GPR155, GPR160, GPR63, GPT2, GRB2, GRN, GRPEL2, GRWD1, GSK3B, GSPT1, GTF2B, GTF2F2, GTF2I, GTF3A, GTPBP4, GTPBP6, GUCY1A1, GUF1, GUK1, GXYLT2, H1-0, H3-3B,
HAPSTR1, HAX1, HBS1L, HDAC4, HDDC2, HDLBP, HEATR1, HEATR3, HECA, HECW2, HEMK2, HERPUD1, HES4, HIF1A, HIPK2, HIRA, HIVEP3, HLA-B, HLA-C, HMGN4, HNRNPAB, HNRNPC, HNRNPF, HNRNPK, HNRNPM,
HOMER1, HOOK2, HPRT1, HRH2, HS3ST3B1, HSD17B12, HSP90AA1, HSP90AB1, HSPA14, HSPA4, HSPA5, HSPA8, HSPA9, HSPBP1, HSPD1, HSPE1, HSPH1, HUWE1, HVCN1, HYCC2, IARS1, IBA57, ICE2, ICOS, IDH3A,
IFI16, IFRD2, IFT74, IGF1R, IGFBP2, IGSF9B, IKBKE, IL12RB2, IL13, IL18R1, IL21R, IL27RA, IL31RA, IL7R, ILF3, IMMT, IMP4, IMPDH2, INPP5D, INTS10, INTS13, INTS2, IPO4, IPO5, IPO7,
IPO9, IQCB1, IQGAP2, IQSEC1, IREB2, IRF1, IRF2BP2, IRF8, ISG15, ISOC2, ITGA1, ITGA2, ITGAE, ITGB2, ITK, ITM2C, IVD, IVNS1ABP, JMY, JPH1, KARS1, KAT2A, KAT6B, KCNJ11, KCNN4,
KCTD4, KDSR, KHDRBS1, KIAA0232, KICS2, KIF21B, KIF3A, KLF12, KLHDC4, KLHL28, KLKB1, KNOP1, KPNA5, KPNB1, LAP3, LARP1, LARP4, LARP4B, LARS1, LARS2, LAS1L, LATS1, LCK, LCOR, LCP2,
LCT, LDHA, LDHB, LEF1, LEPROTL1, LGALS3BP, LGALS9C, LIF, LIN28B, LIN7C, LIN9, LLPH, LMAN1, LMO2, LOC102724023, LOC112694756, LONP1, LONP2, LONRF2, LPAR6, LPIN1, LRATD2, LRBA, LRIG2, LRP6,
LRPPRC, LRRC31, LRRC75A, LRRC8B, LRRC8C, LRRC8D, LSAMP, LSG1, LSM1, LTA4H, LTAP1, LTV1, LUC7L3, LYAR, LYPLA1, LYRM4, LYSMD2, LZTFL1, M6PR, MACROH2A1, MAK16, MAP2K4, MAP2K6, MAP3K2, MAP3K8,
MAP7D3, MAPK1IP1L, MAPK8, MAPRE1, MAPRE2, MARCHF1, MARS1, MAT2A, MAT2B, MATR3, MB, MBNL1, MBTD1, MBTPS1, MCCC2, MCFD2, MCM4, MCM6, MCM7, MCMBP, MCTS2, MDH1, MDH2, MDN1, MED12,
MED13, MED4, MED6, METAP1, METAP1D, METAP2, METTL1, METTL16, MGA, MGAT4A, MIMS1, MIURF, MIX23, MMS19, MOAP1, MORF4L1, MORF4L2, MRFAP1, MRPL12, MRPL13, MRPL17, MRPL18, MRPL19, MRPL20, MRPL21,
MRPL3, MRPL32, MRPL33, MRPL36, MRPL40, MRPL41, MRPL42, MRPL47, MRPL50, MRPL57, MRPS15, MRPS18A, MRPS18B, MRPS2, MRPS23, MRPS25, MRPS34, MRPS6, MRPS9, MRTO4, MSANTD4, MSH6, MSI2, MTAP, MTCH1,
MTDH, MTERF4, MTF2, MTFP1, MTHFD1, MTHFD1L, MTHFD2, MTHFD2L, MTMR1, MTMR4, MTPAP, MTPN, MTREX, MTRR, MUC4, MYB, MYBBP1A, MYC, MYCBP2, MYL12A, MYL6, MYNN, MYO19, MYO7B, MYOM2,
N4BP2L1, NAA15, NAA20, NAA25, NAA50, NAALAD2, NACA, NADK, NADK2, NAPG, NARS1, NARS2, NASP, NAT10, NBDY, NCAN, NCBP2, NCBP3, NCOA4, NCOR1, NCR3LG1, NDFIP2, NDUFA13, NDUFAB1, NDUFAF4,
NDUFB6, NDUFC2, NDUFC2-KCTD14, NDUFS6, NEIL2, NEK7, NEU3, NF1, NFATC3, NFILZ, NFX1, NGRN, NHEJ1, NHP2, NID2, NIFK, NIPSNAP3A, NKAPD1, NKG7, NKRF, NLE1, NLGN4X, NLN, NME1, NME2,
NOB1, NOC3L, NOL10, NOL11, NOL6, NOL8, NOLC1, NOM1, NOP10, NOP14, NOP16, NOP56, NOP58, NOP9, NOPCHAP1, NOTCH2, NOTCH3, NPIPB13, NPIPB4, NPIPB5, NPM1, NPR2, NR2C1, NSUN2, NUB1,
NUCB2, NUDCD1, NUDT5, NUFIP1, NUFIP2, NUP133, NUP160, NUP35, NUP50, NUS1, NUTF2, NXT1, OAS2, OAS3, OAZ1, OCIAD1, OCRL, OGDH, OGDHL, OGFOD1, OGT, OPHN1, OR10T2, ORC4, OSBPL8,
OTP, OTUD4, OVGP1, OXCT1, OXNAD1, P2RX5, P3H3, PA2G4, PABPC1, PABPC4, PAG1, PAICS, PAK1IP1, PALD1, PALS2, PANK1, PATZ1, PAX9, PBDC1, PCBP3, PCDHB11, PCF11, PCID2, PCMT1, PCNX2,
PCNX4, PDCD11, PDCD2, PDCD2L, PDCD4, PDCD6, PDE9A, PDHB, PDIA3, PDIA5, PDIA6, PDP2, PDS5A, PDZD8, PEBP1, PECAM1, PELO, PELP1, PER2, PES1, PEX3, PEX5L, PFAS, PFN1, PGAP1,
PGGT1B, PGK1, PGPEP1L, PHACTR3, PHB1, PHGDH, PICALM, PIGY, PIK3C2B, PIK3R1, PINX1, PIP4K2A, PITPNB, PKM, PKN2, PLAAT4, PLAC8L1, PLCB2, PLCG1, PLCH1, PLEKHB2, PLEKHF1, PLGLB1, PLIN4, PLPBP,
PLRG1, PM20D1, PMAIP1, PMEPA1, PMM2, PMP22, PMPCB, PMS1, PNISR, PNPO, POC1B, POGK, POGLUT1, POLDIP2, POLE3, POLE4, POLR1A, POLR1B, POLR1F, POLR2B, POLR2H, POLR2K, POLR3A, POLR3B, POLR3D,
POLR3E, POMP, PPA1, PPAN-P2RY11, PPFIBP1, PPIA, PPIP5K2, PPM1G, PPP1CA, PPP1CB, PPP1R14B, PPP1R15B, PPP1R16B, PPP1R2, PPP2CA, PPP2R5A, PPP2R5E, PPP4R2, PPP4R3B, PPP6R3, PPRC1, PPT1, PPTC7, PRDX4, PRDX5,
PRELID1, PRELID3B, PREPL, PRIM1, PRKAA1, PRKCA, PRKCH, PRKDC, PRMT1, PRMT2, PRMT3, PRMT5, PROC, PROSER1, PRPF19, PRPF3, PRPF38B, PRPF40A, PRPF8, PRR14L, PRR3, PRR5, PRR7, PRRC2C, PSAT1,
PSD4, PSMA3, PSMA5, PSMA6, PSMB6, PSMB8, PSMB9, PSMC2, PSMD13, PSMD2, PSME1, PSME3, PSMF1, PSPH, PTAR1, PTCD3, PTER, PTGDR2, PTGES3, PTP4A2, PTPN20, PTPN6, PTPN7, PTPRA, PTPRE,
PTRH2, PUDP, PUM3, PUS1, PUS7, PUS7L, PWP2, PYCR1, PYURF, QTRT2, RAB31, RAB3A, RAB3GAP1, RAB40A, RAB4A, RAB5A, RAB6A, RAB9A, RABGAP1, RABGGTB, RAD23B, RAN, RANBP1, RANBP2, RAP1B,
RAP1GDS1, RAP2C, RARS1, RASAL1, RB1, RBM15, RBM25, RBM27, RBM28, RBM3, RBM39, RBM4, RBM48, RBMXL1, RBPJ, RBX1, RC3H2, RCBTB2, RCL1, RCN1, RDH10, RDH11, REEP5, REPIN1, REST,
REXO2, RFLNB, RFX3, RGPD1, RGPD2, RGPD3, RGS16, RGS6, RHBDD1, RHEBL1, RHEX, RHOBTB1, RHOU, RILPL2, RIMOC1, RIMS3, RIOK1, RIOK2, RIPK4, RIPOR2, RMDN3, RMND5A, RNASE6, RNASEH1, RND3,
RNF144A, RNF149, RNF152, RNF24, RNF44, RNF7, RNGTT, RNMT, RNPS1, ROMO1, RPE, RPF1, RPF2, RPGR, RPIA, RPL10A, RPL17-C18orf32, RPL18A, RPL21, RPL22, RPL22L1, RPL23, RPL23A, RPL27, RPL30,
RPL31, RPL34, RPL35, RPL35A, RPL36, RPL37, RPL37A, RPL39, RPL4, RPL41, RPL5, RPL6, RPL7, RPL7L1, RPL8, RPL9, RPLP0, RPLP1, RPLP2, RPN2, RPP30, RPS10, RPS10-NUDT3, RPS12, RPS13,
RPS15A, RPS16, RPS17, RPS18, RPS19, RPS2, RPS20, RPS21, RPS23, RPS24, RPS27A, RPS29, RPS3A, RPS4X, RPS4Y1, RPS5, RPS6, RPS7, RPS8, RPSA, RPUSD2, RRAGD, RRP12, RRP15, RRP1B,
RRS1, RSAD1, RSL1D1, RSL24D1, RSRP1, RSU1, RTN4, RUNX2, RUVBL1, RUVBL2, S100A9, SACM1L, SACS, SBDS, SBNO1, SCCPDH, SCEL, SCFD2, SCML1, SCN2A, SCN3A, SCN7A, SCN9A, SCYL2, SDAD1,
SEC14L3, SEC23IP, SEC61G, SEH1L, SELENOF, SELENOI, SELENOW, SELL, SEMA7A, SENP6, SEPSECS, SERBP1, SESN2, SETBP1, SETD7, SETDB2, SF3A3, SF3B1, SF3B3, SF3B6, SFMBT2, SFRP4, SH2B3, SH3BP5, SH3KBP1,
SHFL, SHMT2, SHPRH, SHQ1, SINHCAF, SIRPG, SKAP1, SKIC3, SKIL, SKP1, SLC16A1, SLC16A6, SLC1A5, SLC20A2, SLC25A2, SLC25A21, SLC25A3, SLC25A36, SLC25A46, SLC30A5, SLC30A7, SLC35C1, SLC35F2, SLC35H1, SLC38A1,
SLC38A2, SLC38A5, SLC39A10, SLC39A14, SLC39A8, SLC39A9, SLC43A1, SLC44A1, SLC4A8, SLC5A6, SLC6A20, SLC6A4, SLC6A9, SLC7A1, SLC7A11, SLCO1B1, SLF2, SLFN11, SLFN5, SMAD4, SMARCA5, SMARCAD1, SMARCC1, SMG1, SMG7,
SMN2, SMURF2, SMYD3, SMYD5, SND1, SNRNP200, SNRPB, SNRPC, SNRPD2, SNRPD3, SNRPF, SNRPG, SNRPN, SNTG2, SNU13, SNX29, SNX5, SOAT1, SOCS2, SOCS4, SON, SORBS2, SP100, SPATA13, SPOCK1,
SPPL2A, SPRED2, SPRY4, SPTAN1, SPTBN1, SRBD1, SREK1, SRFBP1, SRGAP2, SRMS, SRP14, SRP72, SRP9, SRPK1, SRPK2, SRPRB, SRRM1, SRSF1, SRSF6, SRSF9, SSBP1, SSR1, SSRP1, ST8SIA4, STAB2,
STARD3NL, STARD7, STAT3, STAT5A, STAT5B, STAT6, STAU2, STIP1, STK17B, STK26, STMP1, STOM, STOML2, STON2, STS, STT3A, STX4, SUB1, SUCO, SUGT1, SUMO1, SUPT16H, SUPT4H1, SURF6, SUSD4,
SYNCRIP, SYNJ2BP, SYT1, SYTL1, TAC4, TAF1D, TAF9, TAGLN2, TAOK3, TARBP1, TARDBP, TARP, TARS1, TARS2, TASOR2, TASP1, TBC1D16, TBC1D4, TBCA, TBCB, TBCK, TBPL1, TCERG1, TCF7, TCF7L2,
TCP1, TERF2IP, TFAM, TFAP2E, TFAP4, TFB2M, TFCP2, TFEC, TFG, THAP12, THG1L, THRAP3, THUMPD3, THYN1, TIA1, TIGD1, TIMM10B, TIMM17A, TIMM23, TIMM44, TIMM50, TIMM8A, TIMM9, TMA16, TMA7,
TMBIM6, TMCO1, TMED10, TMED3, TMED7, TMED8, TMEM106B, TMEM131L, TMEM132D, TMEM14B, TMEM150C, TMEM181, TMEM185B, TMEM186, TMEM217, TMEM229B, TMEM248, TMEM26, TMEM268, TMEM33, TMEM38B, TMEM50A, TMEM65, TMEM67, TMSB4X,
TMX1, TMX2, TMX3, TNFAIP8, TNFRSF8, TNFSF10, TNKS2, TNRC6B, TNS4, TOMM20, TOMM22, TOMM40, TOMM6, TOMM70, TOP1, TOX2, TOX4, TP53, TPM3, TPST2, TPT1, TRAF5, TRAK2, TRARG1, TREML2,
TRIB2, TRIM27, TRIT1, TRMT11, TRMT13, TRMT5, TRMT6, TRMT61A, TRMU, TRPM2, TRRAP, TRUB2, TSC22D1, TSEN15, TSEN2, TSEN54, TSFM, TSNAX, TSPYL4, TSR1, TTC17, TTC27, TTC4, TTI2, TTLL11,
TUBA4A, TUBE1, TUBGCP4, TUFM, TUSC3, TVP23B, TVP23C-CDRT4, TWNK, TXK, TXLNG, TXNIP, TXNL4A, TYW3, U2AF1, U2SURP, UBA2, UBAP2L, UBB, UBC, UBE2D2, UBE2D3, UBE2E2, UBE2G1, UBE2G2, UBE2I,
UBE2K, UBE2M, UBE2N, UBE2V2, UBE3C, UBE3D, UBL5, UBQLN1, UBR3, UBXN7, UCHL3, UCHL5, UCK2, ULBP1, UNG, UQCR11, UQCRC2, UQCRFS1, UQCRH, UQCRHL, URB1, URB2, UROS, USF3, USH1C,
USP15, USP2, USP24, USP25, USP32, USP34, USP36, USP44, USP6NL, USP7, USP9X, USPL1, UTP14A, UTP15, UTP18, UTP20, UTP23, UTP25, UTP4, UTP6, UTRN, VANGL1, VARS1, VAV3, VDAC1,
VEGFA, VLDLR, VMA21, VPS13C, VPS35, VPS37A, VPS4B, VTI1B, VWA8, WARS1, WASF1, WBP4, WDR11, WDR12, WDR27, WDR3, WDR36, WDR4, WDR41, WDR43, WDR74, WDR75, WDR77, WDR89, WEE1,
WIPI1, WT1, XPO1, XPO5, XPOT, XRCC5, XRCC6, YARS1, YBX1, YBX3, YDJC, YKT6, YME1L1, YOD1, YTHDF1, YWHAB, YWHAG, YWHAH, YWHAZ, ZBED6, ZBTB24, ZC3H11A, ZC3H15, ZC3H8, ZCCHC7,
ZDHHC9, ZFAND1, ZHX1, ZKSCAN1, ZMYM2, ZMYM4, ZMYND8, ZNF12, ZNF121, ZNF124, ZNF146, ZNF155, ZNF17, ZNF195, ZNF197, ZNF202, ZNF24, ZNF253, ZNF276, ZNF286A, ZNF317, ZNF320, ZNF33A, ZNF33B, ZNF395,
ZNF460, ZNF480, ZNF507, ZNF518A, ZNF607, ZNF644, ZNF706, ZNF711, ZNF749, ZNF770, ZNF860, ZNG1B, ZNG1E, ZNHIT6, ZPR1, ZZZ3

Gene list: GSE182680,GSE182683 10 V 4 DEXAMETHASONE HUMAN
Study: GSE182680, GSE182683
